Set: BML-284
Species: Homo sapiens
Database: Enrichr library LINCS L1000 Chem Pert Consensus Sigs
Set type: genes differentially expressed after treatment with a drug or compound
Resource: https://maayanlab.cloud/sigcom-lincs/#/Download

Up-regulated or higher (249):
ACBD3, ADAM19, AGAP1, ALCAM, ALDH18A1, ANKRD10, ARF4, ARFGAP3, ARHGEF7, ARL1, ARMCX2, ARMCX3, ATP13A3, ATP6V0B, ATP9A, BCAT1, BDNF, BMP2, BNIP3, BNIP3L, C1GALT1C1, C2CD2, CBLB, CCL2, CCL20,
CD55, CDK7, CEBPD, CEMIP, CHI3L1, CHPT1, CHSY1, CLIC5, COL6A1, COPA, COPB1, CREB3, CREB3L1, CREB3L2, CREM, CSGALNACT1, CST1, CTSB, CUX1, CXCL8, DAB2, DAP, DDX21, DLG5, DMD,
DNAJB6, DNAJB9, DRAM1, DUSP2, DUSP4, DUSP5, EDEM1, EFNA1, EGR3, EIF2AK3, ELOVL5, ENO2, ENPP4, EXT1, EZR, FAM114A1, FBXW11, FERMT2, FKBP11, FNDC3B, FOLR1, FOXO4, GAL, GBE1, GEM,
GFPT1, GJA1, GLRX, GLS, GOLGA3, GOLPH3, GOLT1B, GORASP2, GPC4, GRAMD2B, HAS2, HBEGF, HECA, HERPUD1, HILPDA, HK2, HMGA2, ICAM3, IER3, IFITM1, IL11, IL1R1, IL4R, IL6, INHBA,
ISG20, ITGA10, ITGAV, JMJD6, KCNK1, KCNN4, KDELR2, KDELR3, KHDC4, KLHDC2, KRT23, LIF, LIMCH1, LOX, LPAR1, LPP, LRRC59, MAFF, MANF, MAP3K4, MAPKAPK2, MBNL1, MICAL2, MMP12, MOB4,
MYDGF, MYO6, NAMPT, NAV2, NDEL1, NDRG1, NEDD9, NEK7, NFIL3, NID2, NINJ2, NPAS2, NPC1, NR4A1, NR4A2, NR4A3, NTRK2, OXSR1, P3H4, P4HA1, PAM, PCCA, PDE4D, PDGFRA, PDP1,
PFKP, PGK1, PGM3, PGRMC2, PHLDA1, PIP, PJA2, PLAUR, PLCB1, PLPP2, PLS3, PMM2, POFUT2, PRRC1, PTGES, PTGS2, PTPRE, PTX3, RAB20, RAI14, RALA, RAP2A, RARRES1, RCAN1, RCN1,
REXO2, RFTN1, RGCC, RGS4, RHOBTB3, RNMT, RPS6KA2, SACM1L, SATB2, SCNN1A, SDC2, SEC13, SEC24A, SEC24D, SERP1, SGK1, SIK1, SINHCAF, SLC12A2, SLC17A5, SLC19A2, SLC1A1, SLC25A32, SLC26A2, SLC2A10,
SLC30A5, SLC39A14, SLC7A1, SLCO4A1, SOD2, SORBS2, SPRED2, SPRY1, SPRY2, SPRY4, SPTSSA, SRGN, SRPRA, STC1, SULF1, SYNJ2, TBC1D8B, TCEAL9, TCIM, TFPI2, TFRC, TM4SF1, TMED7, TMEM165, TMEM184B,
TMEM243, TMEM45A, TNFSF4, TPM4, TPST2, TRAK2, TRAM1, TRIM2, TSKU, TSPAN13, TVP23B, TXNDC15, TXNRD1, VCAM1, VEGFA, VEGFC, VGLL4, WDR45B, WIF1, WIPI1, YES1, YIF1A, ZNF331, ZNF395

Down-regulated or lower (243):
PRKACB SLC2A4RG EEF1A2 TPSAB1 DNAJB1 ZBED2 KRT6A CLU WASHC3 GALNT14 TECR FCER1A PLTP PPL ABCG2 SERPINE2 CAMK2N1 LHFPL6 FRZB LGALS3BP CASP1 EBP ATP6V0E2 VDAC3 ADH1B
ACOT7 FGFR3 HMGB1 CYP3A4 PPBP TTI1 ADPRM PPP1R1A NIT2 HMGN2 QDPR TNC MAFB TXNIP FBXO3 ZMIZ1 L1CAM ANPEP IGF1 DNTTIP2 MXRA5 TP53 TRIM68 EMP3 CDC25A
STAB1 BLVRB GSS TSC22D3 CYP1B1 PRIM1 CENPU ATP6V0D1 HNRNPA1 MSMO1 SORD PRKCB CHST15 BAMBI RAE1 GINS2 PGD ITM2A HNRNPH3 RHOB TMEM260 CHGB STOML1 REXO5 ZC3H4
TMEM97 SAXO6 MAOA MRPL40 PXN CPA3 ZNF274 PIK3R3 OSR2 CAPN3 MSL1 NPY1R KRT8 SRPX BCL11B HMGB2 S100A14 PMAIP1 COG4 PPDPF CA2 KLF10 NOTCH2 OARD1 ALDH1A3
AKR1B10 POP4 SCAND1 CCR7 BSCL2 HOXC6 RIDA PNMA1 HSD17B8 TRIM14 NELL2 NOSIP KRCC1 KRT6B DCLK1 KLF2 KLF11 TLE1 KMO RPA2 PTHLH PCK2 PLEKHF2 AQP1 JUN
FANCI ALDH1A1 CDC7 NAT1 AHNAK2 COL4A6 RHCG BANF1 TSPAN7 MTIF2 ALOX5 HMGN5 F8 ALDH3A1 PIK3IP1 NHERF1 ARID1A CSTA MAN1C1 PLXNB2 S100A9 PCNA ING3 FAM117A METTL18
COL4A5 IER5 CDH1 PGAP3 COX15 ZWINT DTL SPA17 TPSB2 SERPINF1 DDB2 TIPIN CFD LBR SLC3A1 TACC3 CYTL1 CNBP BRCA1 GRB10 YBX3 ARHGEF2 CCL19 IFIT1 ELOVL2
CDC20 ESD DGKZ PLK2 NR2F2 ZNF467 LYRM1 FH MAT2A KRT19 ORC6 SESN1 KRT7 CES2 ADRB2 TRIB3 S100A8 NET1 CIRBP PSMD3 CDKN3 ITGAE ALDH4A1 DDIT3 FASTKD3
SLC24A3 CHRDL1 RACGAP1 NOP56 SLCO1B3 IGFBP5 BLNK TIMELESS HMOX1 SERPINB2 MAF TMEM176B ECM1 HCFC1R1 GATA2 EZH2 CDKN2C EHBP1 MFAP4 ZBTB18 SPOP SMARCD3 NBPF10 TRMT5 LEF1
FDXR WASF1 GADD45A EDNRB OLFM1 ORC5 ERI2 GADD45B CXCL14 CDKN2AIP NRIP1 CLCA2 ZNF185 HMGCS1 CEACAM6 ANP32B ELK3 TMEM176A
